Transcriptome Zfp36L1-Sufficient Zfp36L1-Deficient Fo GSE146073 1
Mus musculus, Enrichr library RNAseq Automatic GEO Signatures Mouse

Study: GSE146073
Set type: genes differentially expressed between conditions of a GEO RNA-seq study

Up-regulated or higher (249):
Atg4d, Dctn3, Ngfr, S1pr1, H2-DMb1, Nup88, Grap2, Malt1, Btg2, Fcgr2b, Ltb, Tmprss13, Fuca1, Rasgrp2, Mlx, Grk2, Ryr1, Fxr2, H2-Ob, Add3, Tmsb10b, Tubb3, Ube2q1, Tubb2b, Zap70,
Fdps, Pld4, Lgmn, Ralgps2, Ndufaf3, Mtpn, Rapgef4, Crip1, Them6, Rubcnl, Kcnmb4, Tbx21, Cenpa, Ly6d, Gtf2b, Pkig, AB124611, Tapt1, Cotl1, Klf2, GM43738, Gpr34, Klf11, Ciao2b, Ciao1,
Pim3, Hes1, Lat2, Slc25a19, Gabarapl2, Igsf8, Il10ra, Socs7, Unc119b, Rap1gap2, Cdc42se2, Hexb, Atp6v0b, Plekha3, Sla, Ano8, Gdf11, Timm17a, Serinc3, Fli1, Zeb2, Sdc4, Carmil1, Hs3st1, Degs1,
Avil, Atp6ap1, Eif2ak3, Fbxo25, Cpd, Nptn, Plaur, Kctd10, St3gal5, Cntn3, Pltp, Ets1, Cyth2, Rhoh, Stx7, Arhgef18, Nek7, Trappc2l, Prkg2, Acot7, Sbk1, Gpr146, Arhgef3, Klrb1f, Mfsd1,
Sgpp2, Nlrc3, Slain2, Cacna1i, Ostm1, Il10rb, Marchf1, Cnn3, Cemip2, Ero1b, Akt2, Cd55, Slc25a4, Tcf4, Lynx1, Dgka, Ccdc71l, Kctd13, Rgs3, Ttc5, Gtf2a1, Rnase6, Cyth1, Dohh, Coro1a,
Plcg2, Wfdc21, Rmc1, Sell, S100a6, Itgb7, Kdm7a, Rgs14, Recql5, Pank3, Ackr2, BC031181, Cib1, Rcn3, Dync1li1, Vim, Cd53, Tpm3, Lgals1, Acp5, Ppfia4, Gga2, Smim14, Mdm2, B3gnt8,
Ctsh, Rasa3, Pold4, Cpm, Ccm2, Gucd1, Hopx, Rassf3, Slc4a7, Bloc1s4, Igkv3-5, Gsn, Kcnmb3, Bmp2k, Cnr2, Phtf2, Pygm, Sft2d1rt, Eaf1, Sit1, Stambpl1, Hcst, Fam43a, Aip, Txnrd1,
Spg7, Pex19, Depdc7, Cdkn2d, Ccndbp1, Rasgrp1, Itgb2, Rrm2, Strn4, Polr2c, Bcat1, Nedd9, Sys1, Cd38, Dhps, Hsd11b1, Fcgrt, Susd1, Slc25a11, Cdhr2, Ptp4a3, Ifitm2, Fgd2, Lgals3, Cdc42se1,
Rnf41, Psap, Mtch1, Ptprcap, S100a4, Tcp11l2, Mien1, Pptc7, Lmo2, Cmtm6, Tmem108, Cnp, Orai2, Chsy1, Ccdc69, Rflnb, Cd79b, Dgkd, Ckb, S1pr4, Gnai2, Spns2, Ube2s, Chic2, Ppp3ca, Man1a,
Adap1, Got1, Anxa6, Havcr1, Osbpl9, Adam19, Irf8, Cerk, Lrrk2, Chst3, Snn, Lats2, E2f2, Niban2, Adipor1, Jakmip1, Hagh, Cdk5, Pde2a, Crisp3, Atp6v1e1, Gpx7, Pxdc1

Down-regulated or lower (250):
Cd86, Myzap, Cfap418, Pard3b, Ifit1, Setd6, Slc25a13, Gpr55, Trim21, Ca2, Septin3, Nampt, Pla2g4a, Pogk, Zfp629, Stn1, Ptger4, Tbc1d16, Arhgap10, Plin2, Mctp2, Tent5c, Ifi47, Trafd1, H2-T10,
Srd5a3, Nphp1, Emb, Maml3, Frmd6, Trim30a, Lmo7, Armcx1, Fut8, Erap1, Tet1, Hspa4l, Tgtp1, Ifi211, Atm, Shfl, Zfp36l1, Slc25a24, Kdr, Kcnk10, Gbp9, Igtp, Tlr3, Oasl2, Gm9115,
Uba7, Uba6, Oas3, Pter, Clk2, Bspry, Gbp6, Appl2, Rundc3b, Dhx58, Atr, H2-T22, Cep162, Rigi, Pak1, Nlrc5, Wdr35, H2-Q6, Brca1, Gm17641, Arl4a, Prodh, Rsad2, Nectin3, Kifap3,
Lipg, Kif16b, Smad1, Afdn, Ogfrl1, Dtl, Irf7, Hpn, Klhl8, Zfp719, Xrcc5, Rabgap1l, Prrg4, Parp9, Slc9a9, Smok2b, Rufy3, Tmem165, Tspan6, Parp12, Scamp1, Acadsb, Ro60, Eml5, Cntnap1,
Ikbke, Mlkl, Pkp4, Pla2g12a, Oas2, Rabepk, Dcaf6, Pdzd4, Zfp202, Pkib, Tex15, Jun, Maoa, Sestd1, Ccl5, Zbp1, Aifm2, Sowahc, Ift56, Zfp964, Trim68, Tdrd7, Tiam2, Irak1bp1, Capn2,
Brip1, Ascc3, Irgm1, Ppfibp1, Agl, Usp18, Rhob, Ifi44, Slco5a1, Gm12250, Zfp623, Steap4, Traf1, Tgtp2, Gca, Phf11c, Isg15, Atp11a, Epsti1, Med12l, Ddx11, Stx1b, Batf3, Jchain, Cacna2d1,
Tjp2, Plxnc1, Xaf1, Tsc22d1, Pnma8c, Dnmt3b, Mcoln3, Tbc1d2b, A430033K04Rik, Mov10, Ift81, Tmtc2, Trim30d, 1110032F04Rik, Gm6640, Gbp4, Herc6, Eif2ak2, Jaml, Ccnd2, Lonp1, Dglucy, Ddb2, Ly6c2, Rnf227,
Slc44a1, Gphn, Cpne3, 2810025M15Rik, Nbdy, Rtp4, Ankrd33b, Tor1aip2, Lgals3bp, Supv3l1, Sco1, Ppp1r3b, AW011738, Bst2, Isg20, Wdr90, Plxna2, Phyh, Rcn1, Lmbr1, Parp10, H2-Q7, Axl, Mpp7, Armcx4,
H2-K1, Oasl1, Zfp365, Parp11, Septin10, Abcg2, Ffar2, Ddx60, Wls, Dmd, Iqgap2, Ifitm3, Eno2, Prkra, Hacd3, Ldaf1, Saxo2, Odc1, Slfn8, Cd80, Zfp184, Mitd1, Bbs12, Pla1a, F9,
Decr1, Cebpb, Rims3, Cxcl10, Mageh1, P2ry12, Ifih1, Armcx6, Ahi1, Cmpk2, Ift74, Kif13a, Maged2, Zfp811, Gpm6a, Gbp10, Tpbg, Amigo2, Hook1, Pomk, Spef2, Abi2, Tnfrsf8, Tnfsf15, Gbp8
